Organism: Homo sapiens
Source: Harmonizome dataset LINCS L1000 CMAP Chemical Perturbation Consensus Signatures
Set type: small molecule perturbation
Association: gene-small molecule associations by differential expression of gene following small molecule perturbation
Measurement: gene expression by L1000 assay

Increased expression (2):
- E2F2 (E2F transcription factor 2)
- GPATCH8 (G-patch domain containing 8)

Decreased expression (2):
- TUBB6 (tubulin beta 6 class V)
- NR3C1 (nuclear receptor subfamily 3 group C member 1)

Set: BRD-K29508994
